CRCGN015_MCF10A_48H:K22
Homo sapiens, Harmonizome dataset Carcinogenome Chemical Perturbation Carcinogenicity Signatures

tris(2-chloroethyl) phosphate 100.3 um perturbation at 48 h in MCF10A (Carcinogenome)

Set type: small molecule perturbation
Association: gene-small molecule perturbation associations by differential expression of gene following small molecule perturbation
Measurement: gene expression by L1000 assay

Increased expression (90):
- SLC1A4 (solute carrier family 1 member 4)
- CHMP6 (charged multivesicular body protein 6)
- ADAM10 (ADAM metallopeptidase domain 10)
- PFKL (phosphofructokinase, liver type)
- GATA3 (GATA binding protein 3)
- MAST2 (microtubule associated serine/threonine kinase 2)
- CXCL2 (C-X-C motif chemokine ligand 2)
- DDX42 (DEAD-box helicase 42)
- GATD3 (glutamine amidotransferase class 1 domain containing 3)
- PWP2 (PWP2 small subunit processome component)
- HYOU1 (hypoxia up-regulated 1)
- RAPGEF1 (Rap guanine nucleotide exchange factor 1)
- IKZF1 (IKAROS family zinc finger 1)
- TP53TG5 (TP53 target 5)
- EHMT1 (euchromatic histone lysine methyltransferase 1)
- SLC25A10 (solute carrier family 25 member 10)
- HDGFL3 (HDGF like 3)
- RANGAP1 (Ran GTPase activating protein 1)
- ELP3 (elongator acetyltransferase complex subunit 3)
- RHOBTB1 (Rho related BTB domain containing 1)
- MFNG (MFNG O-fucosylpeptide 3-beta-N-acetylglucosaminyltransferase)
- WDR4 (WDR4 tRNA N7-guanosine methyltransferase non-catalytic subunit)
- TRAPPC10 (trafficking protein particle complex subunit 10)
- MPST (mercaptopyruvate sulfurtransferase)
- EEF2KMT (eukaryotic elongation factor 2 lysine methyltransferase)
- MMRN1 (multimerin 1)
- DGCR2 (DiGeorge syndrome critical region gene 2)
- MYBBP1A (MYB binding protein 1a)
- SLC25A1 (solute carrier family 25 member 1)
- CCDC134 (coiled-coil domain containing 134)
- OBP2B (odorant binding protein 2B)
- NAT10 (N-acetyltransferase 10)
- ARFRP1 (ARF related protein 1)
- FBXL6 (F-box and leucine rich repeat protein 6)
- CCNJ (cyclin J)
- BNC1 (basonuclin zinc finger protein 1)
- DNAH17 (dynein axonemal heavy chain 17)
- EOGT (EGF domain specific O-linked N-acetylglucosamine transferase)
- PITPNB (phosphatidylinositol transfer protein beta)
- SLC38A10 (solute carrier family 38 member 10)
- MICB (MHC class I polypeptide-related sequence B)
- SGSH (N-sulfoglucosamine sulfohydrolase)
- DPYSL4 (dihydropyrimidinase like 4)
- SMG9 (SMG9 nonsense mediated mRNA decay factor)
- CHEK1 (checkpoint kinase 1)
- ODF2 (outer dense fiber of sperm tails 2)
- PLSCR3 (phospholipid scramblase 3)
- ADTRP (androgen dependent TFPI regulating protein)
- PPP6R1 (protein phosphatase 6 regulatory subunit 1)
- GLDC (glycine decarboxylase)
- RTL10 (retrotransposon Gag like 10)
- CYP4F12 (cytochrome P450 family 4 subfamily F member 12)
- ELAC1 (elaC ribonuclease Z 1)
- PYY (peptide YY)
- EDC3 (enhancer of mRNA decapping 3)
- NME6 (NME/NM23 nucleoside diphosphate kinase 6)
- LSR (lipolysis stimulated lipoprotein receptor)
- ATP4A (ATPase H+/K+ transporting subunit alpha)
- CDC6 (cell division cycle 6)
- AKAP4 (A-kinase anchoring protein 4)
- FGFR3 (fibroblast growth factor receptor 3)
- ARHGEF11 (Rho guanine nucleotide exchange factor 11)
- BRDT (bromodomain testis associated)
- SPC25 (SPC25 component of NDC80 kinetochore complex)
- TRPC7 (transient receptor potential cation channel subfamily C member 7)
- HSD17B2 (hydroxysteroid 17-beta dehydrogenase 2)
- E2F8 (E2F transcription factor 8)
- ZMYM1 (zinc finger MYM-type containing 1)
- TMEM259 (transmembrane protein 259)
- GSDME (gasdermin E)
- PTPN14 (protein tyrosine phosphatase non-receptor type 14)
- PECR (peroxisomal trans-2-enoyl-CoA reductase)
- RAD54L (RAD54 like)
- EXD3 (exonuclease 3'-5' domain containing 3)
- BARX2 (BARX homeobox 2)
- NUDT11 (nudix hydrolase 11)
- HPSE (heparanase)
- PMCH (pro-melanin concentrating hormone)
- FXYD2 (FXYD domain containing ion transport regulator 2)
- ZNF135 (zinc finger protein 135)
- PLXNB1 (plexin B1)
- RMND1 (required for meiotic nuclear division 1 homolog)
- LY6E (lymphocyte antigen 6 family member E)
- FAAP100 (FA core complex associated protein 100)
- YOD1 (YOD1 deubiquitinase)
- VAV2 (vav guanine nucleotide exchange factor 2)
- PDIA2 (protein disulfide isomerase family A member 2)
- DDX4 (DEAD-box helicase 4)
- APLP1 (amyloid beta precursor like protein 1)
- RBBP8 (RB binding protein 8, endonuclease)

Decreased expression (43):
- DHRS7 (dehydrogenase/reductase 7)
- ITFG1 (integrin alpha FG-GAP repeat containing 1)
- CDC20 (cell division cycle 20)
- CCNB1 (cyclin B1)
- PSMD10 (proteasome 26S subunit, non-ATPase 10)
- MLLT11 (MLLT11 transcription factor 7 cofactor)
- AXIN1 (axin 1)
- CTSL (cathepsin L)
- GTF3A (general transcription factor IIIA)
- KRT14 (keratin 14)
- HERPUD1 (homocysteine inducible ER protein with ubiquitin like domain 1)
- IFT88 (intraflagellar transport 88)
- MLPH (melanophilin)
- CEACAM6 (CEA cell adhesion molecule 6)
- S100P (S100 calcium binding protein P)
- PLEK2 (pleckstrin 2)
- PZP (PZP alpha-2-macroglobulin like)
- CDK8 (cyclin dependent kinase 8)
- TCN1 (transcobalamin 1)
- SAP18 (Sin3A associated protein 18)
- MAGED2 (MAGE family member D2)
- ALOX5AP (arachidonate 5-lipoxygenase activating protein)
- RPS5 (ribosomal protein S5)
- SDF2 (stromal cell derived factor 2)
- STK26 (serine/threonine kinase 26)
- AK6 (adenylate kinase 6)
- DENND10 (DENN domain containing 10)
- RAD17 (RAD17 checkpoint clamp loader component)
- SYNGR3 (synaptogyrin 3)
- MISP (mitotic spindle positioning)
- YIPF1 (Yip1 domain family member 1)
- SLCO1B3 (solute carrier organic anion transporter family member 1B3)
- SNX3 (sorting nexin 3)
- NDUFB4 (NADH:ubiquinone oxidoreductase subunit B4)
- ITGB1BP1 (integrin subunit beta 1 binding protein 1)
- EIF1B (eukaryotic translation initiation factor 1B)
- INTS12 (integrator complex subunit 12)
- AP1M2 (adaptor related protein complex 1 subunit mu 2)
- COX7A2L (cytochrome c oxidase subunit 7A2 like)
- ALDH1A3 (aldehyde dehydrogenase 1 family member A3)
- ZBTB35 (zinc finger and BTB domain containing 35)
- COBL (cordon-bleu WH2 repeat protein)
- ADH5 (alcohol dehydrogenase 5 (class III), chi polypeptide)
